Organism: Homo sapiens
Source: Enrichr library MCF7 Perturbations from GEO
Set type: genes differentially expressed in MCF7 cells after a perturbation
Resource: http://www.ncbi.nlm.nih.gov/geo/

Up-regulated or higher (291):
ABCC3, ACTB, ACTN4, AGR2, AKR1C1, AKR1C2, ALCAM, ALDH3B2, ALDOA, ANXA2, ANXA3, ANXA5, APOD, AQP3, ATP1B1, ATP6V0E1, ATP6V1G1, B2M, BACE2, BAMBI, BASP1, BCAP31, BCAS3, BCL3, BGN,
BPIFA4P, BPIFB1, BTG1, C19orf33, CACNG4, CAMK2N1, CAP1, CAPNS1, CCND1, CD151, CD164, CD24, CD36, CD63, CD9, CEACAM5, CEACAM6, CEBPB, CERS2, CFL1, CIB1, CKMT1A, CLIC1, CLU, COMT,
CORO1B, COX6A1, COX8A, COXFA4, CRISP3, CRYBG1, CSDE1, CST3, CSTA, CTSH, CYB561, CYP4B1, CYP4Z1, DAG1, DBI, DCAF6, DDIT4, DDR1, DHCR24, DKK1, DNAJB1, DNAJC15, DPM1, DSTN, ECM1,
EEF1A1, EEF1A1P9, EEF1A2, ELF3, EMP2, EPAS1, ERBB3, ETFA, FBP1, FLNA, FXYD3, GALNT10, GALNT12, GAPDH, GIPC1, GLO1, GNAS, GPR160, GPRC5A, GPX4, GRN, H19, H3P6, HACD2, HEXB,
HK1, HLA-A, HLA-B, HLA-C, HLA-E, HLA-F, HLA-G, HLA-J, HMGN1, HNRNPA3, HSBP1, HSP90AA1, HSPA1A, HSPA1B, HSPH1, ID1, ID2, ID3, IER2, IFI27, IFITM1, IGFBP3, IGFBP5, INAVA, INHBB,
IRF2BPL, ITM2B, JUNB, JUP, KDELR2, KLF5, KRT19, KRT4, KRT8, KRT80, KRT81, LAPTM4A, LASP1, LCN2, LGALS3, LIMCH1, LINGO1, LITAF, LOC100509764, LXN, LY6E, MAGED1, MAL2, MALAT1, MALL,
MARCKS, MARCKSL1, MB, MIR21, MISP, MLF1, MLPH, MT-ATP6, MT-CO2, MT-ND2, MT-ND3, MT-ND4, MTCH1, MUC1, MYL12A, MYL12B, MYL6, MYO1B, MYO5C, NCOA3, NDUFA1, NET1, NFKBIA, NINJ1, NME1-NME2,
NME7, NPDC1, NPNT, NQO1, NR2F2, NUPR1, PDLIM1, PDXK, PERP, PGRMC1, PIK3C2B, PIP, PKD1P1, PKM, PLEKHF2, PLK2, PMEPA1, PP14571, PPDPF, PPIC, PPT1, PRDX5, PREX1, PRKCD, PRKCSH,
PSCA, PSORS1C2, PTP4A2, PTPRF, PTPRO, PTTG1IP, RAB25, RAC1, RACK1, REEP5, RHOA, RND3, RNF114, RPL13AP6, RPL23A, RPL34, RPL35, RPL39, RPL41, RPS29, S100A10, S100A11, S100A14, S100A16, S100A4,
S100A6, S100P, SDC1, SDC2, SH3BGRL, SH3YL1, SHISA5, SLC12A2, SLC1A5, SLC35A1, SLC44A2, SLC75A1, SLITRK6, SLPI, SMARCD2, SMIM14, SNX3, SPDEF, SPINT2, SUMO2, SUMO3, SYNGR2, SYPL1, SYTL2, TACSTD2,
TARP, TAX1BP3, THEM6, TMBIM4, TMBIM6, TMEM109, TMEM123, TMEM205, TMEM50A, TMEM59, TMSB4X, TNFRSF12A, TNFRSF1A, TOB1, TPM4, TPT1, TRGC2, TRIM37, TSC22D3, TSPAN13, TSTD1, TTC19, TTC3, TUFT1, TXNIP,
TXNRD1, UBB, UBC, UBE2QL1, UGDH, UPK2, UPK3B, UQCRQ, VAT1, VMP1, YWHAB, ZFAS1, ZFP36L1, ZFP36L2, ZNF217, ZNF385A

Down-regulated or lower (309):
RAB5IF SNRPA1 SULF2 SYTL5 PTMA SFXN2 PSMB5 PPIB STK26 UQCRB IMPDH2 CCT2 ELOVL6 NAT1 UBE2T CDH12 NHP2 H2BC12 RPLP0P6 SLC25A6 ANP32B CSE1L PFN2 SEC11A SERBP1
SH3BP5 MIF PKIB HMGB2 DDX21 PSMD14 CELSR2 DSP STC1 RPSA PCLAF OAT IER3 SELENOS BRI3BP RPL36 SEMA4C TPD52L1 RPLP1 NRAS SNRPD2 STUB1 IARS1 GLA G6PD
EIF4A3 CS PTTG1 EIF5A PRXL2A AMIGO2 CDK4 BAG3 ECHS1 SNHG1 DYNLT3 COX6C CKS2 DDX39A PRDX3 RPL29 APRT RNASEH2A TUBB RPS27A RHOBTB3 SLC7A2 PRR13 SRSF2 UQCRFS1
RPL7A TOMM7 FADS1 ATP5MC3 GPER1 SNRNP25 CCT5 YWHAQ PHB2 DYNLL1 HMGN3 RPS8 UGCG GATA3 ADRM1 RPS6 H2BC5 TMSB10 MCM7 RPL22L1 LTAP1 RPS20 RPS21 CTSD FBL
UQCRH PRDX4 VDAC2 RPL9 BCAS2 H3-3B COPS9 CCT4 MAPK6 SRP14 H2BC12L FTH1P5 TFRC MAD2L1 USP32P2 HNRNPAB CCT3 AHSA1 GGH ACTG1 RPL13A DCPH1 CBX3 CYC1 ROMO1
TPI1 KPNA2 LINC00052 CDV3 TBCB ATIC TMED10 RPS13 RTN4 NDUFS5 MTHFD2 APEX1 NDUFAB1 RPS4X SFN TFF1 MT-CO1 YWHAG GREB1 RPL12 ARMCX1 SEC31B RPL17 SLC39A6 UBE2C
RPL19 SNRPD3 ENO1 SNRPB RABGGTB IDI1 ASS1 HSP90B1 ZWINT RPL7 CIAO2A FABP5 ATP5F1A KARS1 RPS9 SNRPE PRDX6 TPBG TOMM6 CA12 COX7A2L SIAH2 RBBP7 RPL36A BZW2
TSKU RRS1 MRPL53 NUCLEOLIN ATP5MC1 ANP32E UNG NELFCD DCTPP1 RPL5 LGALS1 RPL18AP3 SF3B5 SNHG19 NHERF1 MZT2A NRIP1 PCNA ATP5F1B RPS3A NOL11 UBE2S RPL10A MEST PGAM1
TUBA1A MORF4 SRM H2AJ ELOVL5 RPS16 MRPL3 ACAT2 OLFM1 IFI30 PAICS RPLP0 SLC25A3 PHB1 NPM1 XBP1 EEF1D MTHFD1 MCM2 IRS1 ATP5MK CHCHD2 SPANXA1 EIF4A1 PRELID1
RPL3 POLE3 H2AZ1 RPS23 GFRA1 TMEM64 NAP1L1 YBX1 RPL8 RPS26 ODC1 PSMA4 MRPS21 SLC6A14 EVL PRC1 CRABP2 HSP90AB1 NME1 NDUFS3 LOC100288985 EEF1B2 LAPTM4B DUT PSMA7
PSMB6 RRM2 RPL36AL CCT8 SNRPG SGCG HSPD1 FDFT1 HSPB8 HSPA8 NPY1R ZNG1A RPS17 GSTM3 ISOC1 MRFAP1 EIF3E KRT18 RBBP8 C1QBP IGFBP4 VKORC1 NPTN RPS2 SNHG6
SLC7A5 TBCA ERH IFI44 RPL6 TRIM28 RCN2 EIF3CL DHCR7 RPL4 IRX3 ELOVL2 MRPS23 RAD51C FAU RAN CKS1B RAB31 PTP4A1 SLIRP EIF1 PEBP1 ACLY EEIG2 AP3S1
LDHA TBC1D9 MRPL15 SPPL2A FTL CDK2AP1 RPS14P3 EEF2 ARL4A

Set: ZF-TF 83/fulvestrant GSE27444 mcf7:21
Study: GSE27444
